Organism: Homo sapiens
Source: Harmonizome dataset NIBR DRUG-seq U2OS MoA Box Gene Expression Profiles
Set type: drug perturbation
Association: gene-drug perturbation associations by differential expression of gene following drug perturbation
Measurement: gene expression by RNA-seq

Increased expression (2):
- FTL (ferritin light chain)
- NQO1 (NAD(P)H quinone dehydrogenase 1)

Decreased expression (1):
MCAM

Gene list: AF-19-OG56_10uM
Dose=10uM, N-(4-((4-(Cyclopentanecarbonyl)piperazin-1-yl)sulfonyl)phenyl)acrylamide, Tissue transglutaminase inhibitor targeting TGM2 (Novartis, 52938669)
Link: https://pubchem.ncbi.nlm.nih.gov/compound/52938669
